# CPC018 ASC 24H-BRD-K77830450 (forskolin)-10.0

Organism: Homo sapiens
Source: Enrichr library LINCS L1000 Chem Pert
Set type: genes differentially expressed after treatment with a drug or compound
Resource: https://clue.io/

Up-regulated or higher (44):
ABCC8, AKIRIN2-AS1, AKR1A1, ATP5PO, ATP6V1E1, AURKA, BTD, CALY, CASP1, CCDC81, CDK13, CDX1, CEP104, COLGALT2, DNASE2, E2F3, EI24, EIF4EBP1, ELF5, ETNK1, FAM50B, FAT1, FBXO9, FEN1, FPGS,
GCAT, GOLGA2, GTF2E2, HAO1, HNRNPL, IL16, ITGBL1, KANSL2, KCND3, KLF3-AS1, LOC100170939, METTL4, NKAPD1, NOC2L, ODR4, RAD50, RPAP1, TAF1A, ZNF148

Down-regulated or lower (33):
- CDK2 (cyclin dependent kinase 2)
- DDX10 (DEAD-box helicase 10)
- CDC45 (cell division cycle 45)
- ASGR2 (asialoglycoprotein receptor 2)
- SLC22A1 (solute carrier family 22 member 1)
- DNAJC9 (DnaJ heat shock protein family (Hsp40) member C9)
- SLC3A2 (solute carrier family 3 member 2)
- ARID4B (AT-rich interaction domain 4B)
- CDK12 (cyclin dependent kinase 12)
- FOSL1 (FOS like 1, AP-1 transcription factor subunit)
- CXCR5 (C-X-C motif chemokine receptor 5)
- DICER1 (dicer 1, ribonuclease III)
- CEP97 (centrosomal protein 97)
- IQGAP1 (IQ motif containing GTPase activating protein 1)
- ICAM3 (intercellular adhesion molecule 3)
- ACSL5 (acyl-CoA synthetase long chain family member 5)
- SPPL2B (signal peptide peptidase like 2B)
- PODXL (podocalyxin like)
- ABCA5 (ATP binding cassette subfamily A member 5)
- ATP8A1 (ATPase phospholipid transporting 8A1)
- TWF2 (twinfilin actin binding protein 2)
- SIKE1 (suppressor of IKBKE 1)
- SPP1 (secreted phosphoprotein 1)
- AICDA (activation induced cytidine deaminase)
- PPP1R14B (protein phosphatase 1 regulatory inhibitor subunit 14B)
- COL19A1 (collagen type XIX alpha 1 chain)
- HBS1L (HBS1 like translational GTPase)
- ALOX5AP (arachidonate 5-lipoxygenase activating protein)
- ACTB (actin beta)
- SH3BP5 (SH3 domain binding protein 5)
- ABCA6 (ATP binding cassette subfamily A member 6)
- APOC4 (apolipoprotein C4)
- BRD4 (bromodomain containing 4)
